Set: Tofacitinib (citrate)_COLO 205
Species: Homo sapiens
Database: Harmonizome dataset Tahoe Therapeutics Tahoe 100M Perturbation Atlas
Description: Tofacitinib (citrate) perturbation in COLO 205 cell line (Tahoe Therapeutics)
Set type: drug perturbation
Association: gene-drug perturbation associations by differential expression of gene following drug perturbation
Measurement: gene expression by RNA-seq

Increased expression (100):
FTH1 C6orf132 ITGA6 VEGFA PHF3 N4BP2L2 ABHD2 SRRM2 AKAP13 PABPC1 SEPTIN9 MYH9 BCL2L1 FTL FAT1 MLPH MACF1 BICRAL CTNNB1 MGAT5 IMMP2L MACC1 HSPA9 HSP90AA1 NCOR2
TRERF1 TSC22D1 ITGA2 ARHGEF12 IGFBP3 DIAPH1 FOS STS EEF2 MATR3 EIF4B JMJD1C VMP1 RPS3 TRIO EIF3A IGF2BP2 RPS6 MAP3K5 IGF1R RHPN2 HSP90AB1 NPEPPS KIF16B P4HA1
DSPP EPB41L1 MEF2A CEMIP BACE2 VOPP1 BNIP3L SLC7A11 ITCH CORIN SLK LRCH1 DNM2 ESYT2 ERRFI1 P4HB OARD1 STAT3 TPM3 SH3PXD2A YAP1 NFAT5 KRT18 SF3B1 HSPD1
UBAC2 SERPINB1 SIPA1L2 HNRNPU EZR ARGLU1 PITPNC1 PRSS22 ATP9A CDHR2 RPL9 RPL37A PLOD2 MAP7 MYL6 SORBS1 AFF1 SLC2A1 FHL2 PFKFB3 RNF149 ITGA3 RPS17 RPL11 PACSIN2

Decreased expression (100):
PARP14 RNF213 STAT1 EPSTI1 HSP90B1 HSPA5 INTS6 RIGI HLA-B SQSTM1 EXT1 SP100 LMO7 RUNX1 XAF1 H1-0 MX2 PLSCR1 CHST11 IFI6 MX1 SCD ATP1B1 RRBP1 HLA-E
EIF2AK2 ARL6IP1 RHOBTB3 IFIT3 ANKRD10 SPATS2L CYP3A5 RABGAP1L DNAJC3 DDX60L HDLBP FNDC3A ELOF1 PERP CATSPERB BTBD9 EGLN3 PMP22 HLA-C NCOA7 ACTN4 RBM39 SDC4 DSCAM DNAJC15
DDX60 ZMYND8 ZSWIM6 TOP2A RSAD2 IFI27 ZBTB20 OAS1 FNDC3B PTMA MECOM SAMHD1 OAS3 PATJ MKI67 SAMD9 VCL IFIT2 OAS2 ADIPOR2 WSB1 JUN NCKAP5 BRCA2 ZNFX1
RAB7A SNTB1 IFIH1 NABP1 KLF5 GNAS ARHGEF38 SEC31A SLC2A12 NT5C3A TSHZ2 DTX3L TNFRSF10B B3GALT5 ERN1 DIAPH3 HCN1 KLF6 SERINC5 HNRNPA2B1 ARF1 XRN1 MBNL2 IRF1 ZC3HAV1
